Organism: Homo sapiens
Source: Enrichr library Sciplex Drug Perturbation Signatures 2025
Set type: genes differentially expressed after treatment with a drug or compound
Resource: https://jaspar.elixir.no/

Up-regulated or higher (498):
EIF4G2, FAF1, GGA3, CNNM2, TMEM63B, KAZN, MNAT1, ZNF644, DDI2, FBXO22, PPP3CA, AEBP2, PPP1R12A, FLNA, COA1, GOLGA4, HSDL2, MAD1L1, SLC25A37, FOXRED2, WDR20, FDFT1, LPAR5, SCAMP4, SAMTOR,
SGMS1, TCEA1, ITGB5, CCNY, RBM6, ASH1L, YWHAE, BCR, ABCF2, ZNRF1, RALGAPB, MAPRE2, NGLY1, PRKCA, ZMIZ1, ANKLE2, ALDH3A1, TRPM7, NAV1, RAB22A, ARID4B, KLHL13, PGP, PI4KA, MELK,
HEATR5B, MRPS35, TMEM165, NEMF, PDZD8, RAP1GAP, ZNF652, SPTA1, ESRRB, CLASP1, DSCAM, LCLAT1, GALNT5, DOCK11, MYO1D, PEAK1, HSPA4, TECPR2, MTPN, UBE3C, PROC, KPNA6, SPG7, SRBD1, SELENOF,
RSBN1, KCMF1, ASXL1, POTEF, RPRD1B, NUP153, MBNL1, TRIM56, CDC42BPA, ZNF207, MKRN1, RYBP, RSRP1, RTN3, SAFB2, COLGALT2, IMMP1L, FCHSD2, SLC38A1, DHRS7B, WASF2, OTUD5, ZSWIM6, SCAND3, GPC5,
TRAPPC10, PLCL1, STON2, EXOC6, DOCK9, TET1, ADNP, ZDHHC20, MAP7, RNF24, NALF1, RBBP6, WDR62, SETD5, RHBDD3, SEPTIN6, STAU1, PTH2R, FOXN2, HIF1A, UNC45A, EXO1, PRKCB, PUM2, PRRC2A,
CCDC91, PDE4DIP, BRIP1, DLG5, SFI1, FRYL, VTI1A, SFMBT2, SNX29, ASXL2, VPS26A, MACF1, ELL, ZFYVE28, CEP350, TMC6, RLF, TULP4, MIGA2, AFF1, SERPINB6, SCAI, PMEPA1, SOX6, ZFC3H1,
PFKFB4, ADAMTSL4, ADGRL1, RNF111, ZC3H13, TUT4, CAPZB, ACLY, CNKSR3, LDAH, RAC2, ANKRD28, LRBA, PIP5K1A, MAP4K4, ZC3H14, LIN54, SLC3A2, DCAF6, TBCE, TUSC3, XRN1, FCHO1, SAMD4A, WWP2,
RABGAP1L, STEAP1B, KCNH2, WAPL, TMOD3, RUBCN, ATAD2B, SSU72, IP6K2, PCDHB16, USP34, NCOA1, PTPRA, CNTN5, TFRC, STAU2, GAB3, SMYD3, ERBIN, JUND, TJP1, ZNF804B, EYA3, PDE8A, SP3,
LEMD2, SREK1IP1, THRB, NACC2, SPECC1, CPPED1, TNRC18, RERG, MICU1, ARL15, RRBP1, CFAP161, WWC2, ANXA11, BAZ2B, CATSPER2, CEP85L, PSMD5, ACTR3C, EPS15, TMEM181, ACSS2, SMIM44, UTRN, ECE1,
DHX57, SLC2A1, SAE1, KDM1A, CDH12, ZHX3, CAMSAP2, TTC17, AFG2A, BNIP3L, GAB2, PPP4R2, INTS6L, ECSIT, RNF213, ARFGEF1, NFATC3, SMAD2, DYNC2I1, CLIP2, SLC38A2, PHF21A, STK40, HADHA, VAMP4,
CBL, SNX27, MAP4, LTBP3, NR6A1, KIF2A, ITSN2, RICTOR, RAD51B, ADIPOR2, ZCCHC7, DPY30, HDLBP, SORT1, DNPEP, DNM2, CSNK1G2, DAPK1, RNF217, FBXL17, RPL38, XRRA1, SERGEF, NACC1, PHF12,
XRCC2, SEC24A, NUP42, FYCO1, MPZL1, MACROH2A1, CELF1, SIPA1, STX7, AMBRA1, ANK1, UBE2D2, ARHGAP12, LRRC61, RBMX, SNX4, ARHGAP18, TTC28, ST8SIA6, STK24, MBOAT2, ZC3HAV1, EXT2, INTS6, DLGAP4,
SRPK2, ANXA2, AGAP1, SLC44A5, PROS1, ZMYM2, TGFB1, DGLUCY, MAPK8IP3, CMC4, MAPKAPK2, CAMKMT, PACS1, MON2, PSMD8, SUSD1, RNF170, WAC, DLGAP3, RTTN, SCCPDH, SNX1, AK1, UXS1, RBFOX2,
FAF2, ANKFY1, MEF2C, ACBD6, IL1R1, ROBO2, MIER1, RER1, CEP152, NFATC2, BCL2L13, HSPG2, DOCK8, SUGCT, MBOAT1, ZNF638, ATG7, SPATC1L, TBC1D5, FBXL13, QRICH1, FGFR1OP2, GATAD2B, BIRC6, RERE,
MAML2, YEATS2, RIPK1, ATM, IGF2R, STT3A, ZC3H7B, HERC2, PIP4K2A, PKN1, BMP2K, ANKRD27, RNASE3, STAT5B, SLC5A3, CMTR2, UBA3, NES, LDHA, OSBPL9, ADH5, EIF3K, SMCHD1, MOB3A, TRAPPC9,
FARS2, PDE7A, RAPGEF2, NUDT19, BRWD3, STX12, ARRB1, PHF20, MAP4K3, SRPK1, TMEM164, RHOBTB3, SCAF8, TSPAN5, MRPL1, ACIN1, COP1, TECR, KIF2C, IPO11, TWSG1, UBE2R2, CHD1L, SCAP, GAPVD1,
AIG1, IMMP2L, PARPBP, EPB41, MACO1, ACSL4, CDIN1, SPIRE1, E2F3, ULK1, LCA5L, PHIP, GLRX2, STK17B, ARHGAP24, RPAP2, ENO1, BCLAF1, DYNC1I2, HP1BP3, DNAH14, PPM1E, PLIN2, PSMA5, MYO9A,
SIK2, GALNT2, STRIP2, HS2ST1, LRCH3, KLHL24, EIF3B, ZNF292, KIAA1328, RAPGEF1, HERC4, TXNRD1, AP3D1, WNK1, GIT2, SMARCC2, CEP170, ZFAND3, FBXO42, PARP1, TCF12, LMBR1, CEPT1, WNT5B, RALY,
PTBP2, MTDH, UBA6, CDKAL1, BMAL2, RAB1A, ATG12, CLYBL, VPS13B, ANK3, SLMAP, TMEM245, TMEM167A, GBE1, RHAG, ABO, RCOR1, SLC6A6, ST6GAL1, TRNAU1AP, GTF2I, HIPK3, NFAT5, ADGRB3, KIF1B,
XPR1, SCN9A, DFFA, TTBK2, CXXC5, GPR68, MARCHF3, RBM20, PARG, DIDO1, ATRX, CHST11, CNST, UBE2V2, DYNC1LI1, OXNAD1, MAP2K5, SSBP2, DNAJC6, ABI1, PPM1H, KIF13A, PI4KB

Down-regulated or lower (500):
ABHD2, ABHD5, ACACA, ACADM, ACAP2, ACOT7, ACSM3, ACTN4, AFMID, AFTPH, AGPAT5, AHCYL2, AKAP11, ALDH1A2, ANAPC5, ANGEL2, ANGPT1, ANKRD10, ANKRD11, ANXA1, AOPEP, APPBP2, ARB2A, ARHGAP21, ARID1B,
ARID3A, ARIH2, ARL6IP6, ARL8B, ARPC1B, ASF1B, ASH2L, ASPM, ATAD5, ATF7IP2, ATP11A, ATP2A2, ATP2B1, ATP5F1B, ATP6V0E1, ATXN2, B2M, BACH2, BAZ1B, BCL2L1, BCOR, BICD2, BLTP2, BPTF, BSG,
BTBD9, CADM2, CALN1, CANX, CAPN2, CARD11, CARS1, CAVIN1, CBFA2T3, CCDC32, CCDC57, CCDC88A, CCT6A, CD164, CD2AP, CD81, CDC14A, CDK17, CDK6, CELF2, CENPE, CENPF, CEP192, CEP290, CFLAR,
CHD1, CHD4, CHEK2, CHML, CLEC16A, CLIC1, CLIP1, CLTC, CMSS1, COG5, COMT, COTL1, CRKL, CSE1L, CSPP1, CTBP2, CTNNAL1, CTNNB1, CTSD, CUTA, CYFIP1, DAAM1, DARS1, DBT, DCAF10,
DCAF7, DCHS2, DCP1A, DDX54, DDX56, DDX6, DEK, DHDDS, DHX8, DIAPH1, DLG1, DNAJC10, DNAJC2, DSG2, DSTYK, ECPAS, EEF2, EHBP1, EIF2AK2, EIF2B3, EIF2S3, EIF4G1, ELOF1, EML4, ENDOD1,
ENSA, EPHB6, EPRS1, ESYT1, ETF1, ETFA, EVL, EXOC4, FAM13A, FAM171A1, FAM178B, FANCD2, FANCI, FBH1, FBXL2, FDPS, FGF13, FHIT, FLT1, FOXO3, FXR1, G3BP1, G3BP2, GABPB1, GALNT11,
GAPDH, GCLM, GCN1, GDNF, GEMIN5, GLO1, GLYAT, GMPR, GNAQ, GNB1, GNG5, GOLGA2, GPBP1, GPR107, GRB2, GSK3B, GTF3C2, H2AC6, H2BC8, H3-3B, H3C4, H4C8, HBG1, HBG2, HBS1L,
HCFC1, HEATR1, HECTD1, HERC1, HLCS, HMGCS1, HNRNPA2B1, HNRNPUL1, HSP90AA1, HSP90B1, HSPA5, HSPD1, IDE, IGF2BP1, IKBIP, ILF3, ILRUN, IREB2, ITCH, ITFG2, JMJD1C, KANSL1, KATNBL1, KCTD20, KIAA0319L,
KIF20B, KIF21A, KIFC3, KLHL20, KMT2C, KMT2E, KPNB1, KRIT1, LAMP2, LAPTM4B, LARP4, LASP1, LEPROT, LIN9, LMAN2, LMNB1, LONP1, LPIN2, LRIF1, LRP12, LRP5, LRRFIP1, LTBP4, LUC7L, MAP2K2,
MAPK1, MARCHF6, MAST2, MASTL, MAZ, MCAM, MCM3, MCM4, MDN1, METTL2A, MICAL3, MKI67, MND1, MORF4L2, MPC1, MPHOSPH9, MRPS18B, MSI2, MUSK, MYH10, MYO3B, MYT1, NAP1L1, NASP, NBEAL1,
NCAM2, NCKAP1, NCOA3, NDFIP1, NDUFA10, NDUFAF2, NDUFAF6, NDUFS1, NEK1, NFYC, NIBAN1, NKTR, NLN, NMU, NOL9, NPAT, NPM1, NR2C1, NR2C2, NSD1, NSRP1, NUCKS1, NUDC, NUFIP2, NUMB,
NUP107, NUP133, NUP210, NUP214, OIP5, OLA1, ORC4, OXR1, PABPC1, PARD3, PARK7, PDCD6IP, PDE4A, PDSS1, PDXK, PFN1, PHB2, PHC3, PHF14, PHGDH, PHYKPL, PICALM, PIGN, PITX1, PKP4,
PLCB1, PLEKHA5, PLOD1, PNPT1, POLA1, POLR1B, POT1, PPFIA1, PPIB, PPIG, PPIL2, PPIP5K1, PPP1R9B, PPP2R5E, PPP6R3, PRELID2, PRKAR1B, PRKCSH, PRKDC, PRMT3, PRPF8, PTMA, PTP4A2, PTPRC, PTPRS,
PUDP, PUM1, PUS7, R3HDM2, RAB3GAP1, RABEPK, RANBP10, RBBP4, RBL1, RFX3, RHEB, RHOT1, RNF115, RNF19A, RNF216, RNGTT, RO60, RORA, RPF2, RPL13A, RPL15, RPL19, RPL3, RPL30, RPL37A,
RPL6, RPL7A, RPL7L1, RPLP0, RPLP1, RPLP2, RPN2, RPS12, RPS18, RPS2, RPS20, RPS5, RPS6KC1, RPS7, RPSA, RTN4, RUNX1, RUVBL1, SAMSN1, SAR1A, SCAF11, SCD, SCFD2, SCMH1, SEC11A,
SEC16A, SENP5, SERINC1, SETD2, SF3A3, SF3B2, SF3B3, SFSWAP, SHPRH, SIPA1L3, SLC1A5, SLC25A36, SLC29A2, SLC2A3, SLC31A1, SLC38A10, SLC6A4, SLC6A8, SLC7A5, SLC7A6, SMARCA4, SMARCAD1, SMC4, SMG1, SMG6,
SMURF2, SND1, SON, SPPL2A, SPTBN1, SRFBP1, SSBP3, SSR1, ST3GAL3, STAM2, STAT5A, STXBP5, SUPT3H, TADA3, TAF15, TANC2, TAOK3, TAPBP, TASOR2, TASP1, TBC1D22A, TEX2, TFB2M, TFCP2, TGFBR3,
THOC2, TIAM2, TIMP1, TLN1, TMCC1, TMED10, TMEM168, TMEM209, TMEM260, TMEM87A, TNPO2, TOP2B, TOP3A, TPR, TPX2, TRIM24, TRIM33, TRPC4AP, TSLIG1, TXNIP, UBAC2, UBAP2, UBAP2L, UBE2D3, UBE2K,
UBE2L3, UBR1, UBR4, UBR5, UBTF, UCK2, UGGT1, UQCRH, USP15, USP47, USP6NL, USP9X, UTP20, VASP, VCP, VIM, VKORC1L1, VMP1, VOPP1, VPS35, VPS72, VWDE, WDFY3, WDPCP, WDR44,
WDR48, WDR59, WDR7, WRN, WWOX, XPO1, XRCC5, YARS1, YES1, YIPF4, YME1L1, ZC3H8, ZCCHC8, ZDHHC3, ZEB2, ZFP36L2, ZFPM2, ZMYND8, ZNF148, ZNF282, ZNF451, ZNF562, ZNF609, ZRANB3, ZZZ3

Gene set: K562 NAVITOCLAX 1ΜM 24H
